SA-1944378
Homo sapiens, Harmonizome dataset LINCS L1000 CMAP Chemical Perturbation Consensus Signatures

Set type: small molecule perturbation
Association: gene-small molecule associations by differential expression of gene following small molecule perturbation
Measurement: gene expression by L1000 assay

Decreased expression (1):
LSM5
